# CRCGN008_HEPG2_24H:I21

Organism: Homo sapiens
Source: Harmonizome dataset Carcinogenome Chemical Perturbation Carcinogenicity Signatures
Set type: small molecule perturbation
Association: gene-small molecule perturbation associations by differential expression of gene following small molecule perturbation
Measurement: gene expression by L1000 assay

felbamate 5.04 um perturbation at 24 h in HEPG2 (Carcinogenome)

Increased expression (136):
- GPER1 (G protein-coupled estrogen receptor 1)
- CYCS (cytochrome c, somatic)
- CBR3 (carbonyl reductase 3)
- TIMP2 (TIMP metallopeptidase inhibitor 2)
- CARMIL1 (capping protein regulator and myosin 1 linker 1)
- ADGRE5 (adhesion G protein-coupled receptor E5)
- ATP11B (ATPase phospholipid transporting 11B (putative))
- STAP2 (signal transducing adaptor family member 2)
- IGFBP3 (insulin like growth factor binding protein 3)
- PPP1R13B (protein phosphatase 1 regulatory subunit 13B)
- E2F2 (E2F transcription factor 2)
- PPARG (peroxisome proliferator activated receptor gamma)
- EPHB2 (EPH receptor B2)
- RFNG (RFNG O-fucosylpeptide 3-beta-N-acetylglucosaminyltransferase)
- CEBPD (CCAAT enhancer binding protein delta)
- EVL (Enah/Vasp-like)
- CD40 (CD40 molecule)
- PRR15L (proline rich 15 like)
- SLC75A1 (solute carrier family 75 member 1)
- DMTF1 (cyclin D binding myb like transcription factor 1)
- CDC45 (cell division cycle 45)
- LPA (lipoprotein(a))
- TIAM1 (TIAM Rac1 associated GEF 1)
- AURKB (aurora kinase B)
- NOSIP (nitric oxide synthase interacting protein)
- CDK19 (cyclin dependent kinase 19)
- LIN7B (lin-7 cell polarity scaffold B)
- NMU (neuromedin U)
- LPAR2 (lysophosphatidic acid receptor 2)
- LSR (lipolysis stimulated lipoprotein receptor)
- APOF (apolipoprotein F)
- AKR1D1 (aldo-keto reductase family 1 member D1)
- KCNN2 (potassium calcium-activated channel subfamily N member 2)
- SATB2 (SATB homeobox 2)
- GRM2 (glutamate metabotropic receptor 2)
- CEMIP2 (cell migration inducing hyaluronidase 2)
- FCN2 (ficolin 2)
- CYP2C19 (cytochrome P450 family 2 subfamily C member 19)
- IKZF1 (IKAROS family zinc finger 1)
- GARRE1 (granule associated Rac and RHOG effector 1)
- GNGT2 (G protein subunit gamma transducin 2)
- SLC22A1 (solute carrier family 22 member 1)
- KCNF1 (potassium voltage-gated channel modifier subfamily F member 1)
- DUSP21 (dual specificity phosphatase 21)
- GRIN2D (glutamate ionotropic receptor NMDA type subunit 2D)
- FOXB1 (forkhead box B1)
- GALK1 (galactokinase 1)
- FEZF2 (FEZ family zinc finger 2)
- ZP2 (zona pellucida glycoprotein 2)
- CACNA1E (calcium voltage-gated channel subunit alpha1 E)
- TEF (TEF transcription factor, PAR bZIP family member)
- CRYGA (crystallin gamma A)
- NOX1 (NADPH oxidase 1)
- FZD8 (frizzled class receptor 8)
- UGT2B17 (UDP glucuronosyltransferase family 2 member B17)
- RDH16 (retinol dehydrogenase 16)
- MAPKAPK5 (MAPK activated protein kinase 5)
- HGFAC (HGF activator)
- LRRC3 (leucine rich repeat containing 3)
- CDHR1 (cadherin related family member 1)
- FETUB (fetuin B)
- CDH8 (cadherin 8)
- PSPN (persephin)
- GYS2 (glycogen synthase 2)
- OPN1MW3 (opsin 1, medium wave sensitive 3)
- MLLT1 (MLLT1 super elongation complex subunit)
- TULP1 (TUB like protein 1)
- CLDN14 (claudin 14)
- CYP2R1 (cytochrome P450 family 2 subfamily R member 1)
- THAP7 (THAP domain containing 7)
- KLRF1 (killer cell lectin like receptor F1)
- WNT2B (Wnt family member 2B)
- FRYL (FRY like transcription coactivator)
- ADAP2 (ArfGAP with dual PH domains 2)
- ST3GAL2 (ST3 beta-galactoside alpha-2,3-sialyltransferase 2)
- STMN3 (stathmin 3)
- MYH13 (myosin heavy chain 13)
- CMA1 (chymase 1)
- NRL (neural retina leucine zipper)
- CNMD (chondromodulin)
- GPR68 (G protein-coupled receptor 68)
- CDX4 (caudal type homeobox 4)
- KHDRBS2 (KH RNA binding domain containing, signal transduction associated 2)
- PTGS2 (prostaglandin-endoperoxide synthase 2)
- RGS9BP (regulator of G protein signaling 9 binding protein)
- ZGPAT (zinc finger CCCH-type and G-patch domain containing)
- PPP1R37 (protein phosphatase 1 regulatory subunit 37)
- GRIK1 (glutamate ionotropic receptor kainate type subunit 1)
- GRM4 (glutamate metabotropic receptor 4)
- GSPT2 (G1 to S phase transition 2)
- MATN4 (matrilin 4)
- GRTP1 (growth hormone regulated TBC protein 1)
- TPMT (thiopurine S-methyltransferase)
- BRSK2 (BR serine/threonine kinase 2)
- GSTZ1 (glutathione S-transferase zeta 1)
- AKAP5 (A-kinase anchoring protein 5)
- NPC1L1 (NPC1 like intracellular cholesterol transporter 1)
- HMHB1 (histocompatibility minor HB-1)
- JCAD (junctional cadherin 5 associated)
- ADAT1 (adenosine deaminase tRNA specific 1)
- MMP23B (matrix metallopeptidase 23B)
- FABP1 (fatty acid binding protein 1)
- GRIK4 (glutamate ionotropic receptor kainate type subunit 4)
- OSBPL7 (oxysterol binding protein like 7)
- LMTK2 (lemur tail kinase 2)
- AKT2 (AKT serine/threonine kinase 2)
- TIMM17B (translocase of inner mitochondrial membrane 17B)
- AANAT (aralkylamine N-acetyltransferase)
- CCL24 (C-C motif chemokine ligand 24)
- CD160 (CD160 molecule)
- POLR2I (RNA polymerase II subunit I)
- DGKB (diacylglycerol kinase beta)
- NEUROG1 (neurogenin 1)
- WNT3 (Wnt family member 3)
- NR1I2 (nuclear receptor subfamily 1 group I member 2)
- FRAT1 (FRAT regulator of Wnt signaling pathway 1)
- SLC6A12 (solute carrier family 6 member 12)
- FGF8 (fibroblast growth factor 8)
- HCN4 (hyperpolarization activated cyclic nucleotide gated potassium channel 4)
- NANOS2 (nanos C2HC-type zinc finger 2)
- RXFP3 (relaxin family peptide receptor 3)
- RPE65 (retinoid isomerohydrolase RPE65)
- WNT1 (Wnt family member 1)
- PCDH11X (protocadherin 11 X-linked)
- SSTR1 (somatostatin receptor 1)
- NFATC4 (nuclear factor of activated T cells 4)
- DBF4B (DBF4B-CDC7 kinase regulatory subunit)
- EPN3 (epsin 3)
- NMUR1 (neuromedin U receptor 1)
- INSL5 (insulin like 5)
- FOXD3 (forkhead box D3)
- BTBD8 (BTB domain containing 8)
- FSCN2 (fascin actin-bundling protein 2, retinal)
- GSTT1 (glutathione S-transferase theta 1)
- CCT8L2 (chaperonin containing TCP1 subunit 8 like 2)
- OCLN (occludin)

Decreased expression (48):
- ZNF586 (zinc finger protein 586)
- OXA1L (OXA1L mitochondrial inner membrane insertase)
- TLCD3A (TLC domain containing 3A)
- ISOC1 (isochorismatase domain containing 1)
- NT5DC2 (5'-nucleotidase domain containing 2)
- TUBB6 (tubulin beta 6 class V)
- CD320 (CD320 molecule)
- DNM1L (dynamin 1L)
- IARS2 (isoleucyl-tRNA synthetase 2, mitochondrial)
- PCNA (proliferating cell nuclear antigen)
- CDC20 (cell division cycle 20)
- ALDH1A1 (aldehyde dehydrogenase 1 family member A1)
- ITGAE (integrin subunit alpha E)
- DNAJB6 (DnaJ heat shock protein family (Hsp40) member B6)
- HLA-DMA (major histocompatibility complex, class II, DM alpha)
- TRAPPC3 (trafficking protein particle complex subunit 3)
- CCNB2 (cyclin B2)
- FASTKD5 (FASTK mitochondrial RNA regulator 5)
- FHL2 (four and a half LIM domains 2)
- ASCC3 (activating signal cointegrator 1 complex subunit 3)
- RHEB (Ras homolog, mTORC1 binding)
- HERPUD1 (homocysteine inducible ER protein with ubiquitin like domain 1)
- FIS1 (fission, mitochondrial 1)
- CPNE3 (copine 3)
- SUPV3L1 (Suv3 like RNA helicase)
- FBXL12 (F-box and leucine rich repeat protein 12)
- UIMC1 (ubiquitin interaction motif containing 1)
- MRPS15 (mitochondrial ribosomal protein S15)
- WASHC4 (WASH complex subunit 4)
- CASP7 (caspase 7)
- NRDC (nardilysin convertase)
- PSMD2 (proteasome 26S subunit ubiquitin receptor, non-ATPase 2)
- ZNF384 (zinc finger protein 384)
- PTPRG (protein tyrosine phosphatase receptor type G)
- NOP2 (NOP2 nucleolar protein)
- TFG (trafficking from ER to golgi regulator)
- KDM3B (lysine demethylase 3B)
- LIMS1 (LIM zinc finger domain containing 1)
- FOS (Fos proto-oncogene, AP-1 transcription factor subunit)
- BMP4 (bone morphogenetic protein 4)
- LMBR1L (limb development membrane protein 1 like)
- IFT81 (intraflagellar transport 81)
- DRAM1 (DNA damage regulated autophagy modulator 1)
- ARHGAP17 (Rho GTPase activating protein 17)
- APH1B (aph-1B gamma-secretase subunit)
- TRIT1 (tRNA isopentenyltransferase 1)
- TRIM22 (tripartite motif containing 22)
- MAP4K4 (mitogen-activated protein kinase kinase kinase kinase 4)
